CRCGN008_HEPG2_24H:N12
Homo sapiens, Harmonizome dataset Carcinogenome Chemical Perturbation Carcinogenicity Signatures

pyrazinamide 1.24 um perturbation at 24 h in HEPG2 (Carcinogenome)

Set type: small molecule perturbation
Association: gene-small molecule perturbation associations by differential expression of gene following small molecule perturbation
Measurement: gene expression by L1000 assay

Increased expression (79):
BACE2, CHN1, TAC4, ABHD4, PPP1R13B, HLA-DMA, PPARG, MAMLD1, MSRA, FZD7, ST3GAL5, SYNE2, E2F2, P4HTM, IDE, HLA-DRA, KIF5C, PEX11A, INPP4B, PAF1, SNAP25, EGF, MAP7, CYCS, GNA15,
TBP, EVL, DCUN1D4, LCN2, ADAT1, GLDC, LGALSL, ZFYVE21, CHEK2, PEX3, ARID4A, SLC25A38, VRK1, CHL1, AHR, ECHDC1, GCA, TMEM242, IL33, LORICRIN, ZNF26, SCYL2, CBLL1, PKDREJ, HOXB9,
VPS9D1, WDTC1, KLHDC8A, GSTT2B, SERPINB7, MAPK1, PTGDS, POP7, BANK1, EPHA3, SLC22A6, TMEM134, HLA-DRB3, ATP8B4, SOCS2, UBXN8, KIF17, UNG, MATN2, PPP1R9A, BMP2, DMAP1, MRS2, LACTB2, KCNK7,
USP6NL, LCE2B, ITK, CRYBG3

Decreased expression (54):
OXA1L, HSD17B11, UGDH, SLC5A6, ELAC2, DHRS7, ZMIZ1, GNAS, CCNB2, RHEB, SPAG4, CRK, CCNB1, CASP7, LRPAP1, IFNGR2, PLXND1, ST14, CST2, ETS1, YEATS2, KCNS3, CST1, EFNA1, USP13,
TM9SF2, APOC3, CASC3, PCGF3, H1-2, TNFRSF12A, ZFTA, APOB, RNF115, ORM1, ITGA5, FGG, VTN, FOS, ADAR, PPP2CA, ORM2, FOXA2, GREM2, CERS2, ASPN, APOA2, LAMP3, CIAO3, HSD17B6,
PIAS3, USP1, IFNAR1, PTMS
